Organism: Homo sapiens
Source: Harmonizome dataset Tahoe Therapeutics Tahoe 100M Perturbation Atlas
Set type: drug perturbation
Association: gene-drug perturbation associations by differential expression of gene following drug perturbation
Measurement: gene expression by RNA-seq

Increased expression (100):
IGF2, ROBO2, TBC1D22A, TIMP3, MAML2, KTN1, CD55, NAV2, JUN, SF3B2, TRA2A, RICTOR, ACSL3, MBNL1, SEMA3A, ALCAM, ZNF292, XPO1, EIF1, RPL23, SPAG9, LOC102724023, RNF145, PPP2CA, DLG1,
MAP3K4, ARID4B, PPARG, JAK1, NAMPT, EGR1, ETS1, CDK6, CUL3, TAF1D, METTL15, NT5C2, PPP6R3, ANXA2, THSD4, ERO1A, RBPJ, CAMK2D, TNKS, EZR, GCC2, RTN4, ABL2, TPD52, HERC4,
GNAS, WAC, ZMYM2, KDM6A, QKI, USP15, EMP1, EGFR, TAX1BP1, SMAD3, BIRC6, HSPA5, ARIH1, PUM2, CDC73, MCL1, COPB2, ACBD3, HACE1, ERC1, SRP54, TPT1, SFTPA2, DOCK5, ATXN1,
ASH1L, MAP4K4, FTL, EEF1G, RPL32, MYCBP2, HOOK2, HDLBP, MKLN1, CNKSR3, RPL11, BRAF, EPB41L2, PPP3CA, RPL35A, RABGEF1, RSRC2, ZNF148, PTMA, RBM25, KMT2E, GLG1, CTNND1, NIPBL, SCFD1

Decreased expression (100):
- FN1 (fibronectin 1)
- IGFBP3 (insulin like growth factor binding protein 3)
- PDE4D (phosphodiesterase 4D)
- ZBTB20 (zinc finger and BTB domain containing 20)
- ASPH (aspartate beta-hydroxylase)
- AGAP1 (ArfGAP with GTPase domain, ankyrin repeat and PH domain 1)
- PDE10A (phosphodiesterase 10A)
- PLCB1 (phospholipase C beta 1)
- KMT2C (lysine methyltransferase 2C)
- GPC6 (glypican 6)
- HELZ (helicase with zinc finger)
- NDRG1 (N-myc downstream regulated 1)
- EFNA5 (ephrin A5)
- SETD5 (SET domain containing 5)
- ACTG1 (actin gamma 1)
- SLC2A3 (solute carrier family 2 member 3)
- HIF1A (hypoxia inducible factor 1 subunit alpha)
- TRIO (trio Rho guanine nucleotide exchange factor)
- IMMP2L (inner mitochondrial membrane peptidase subunit 2)
- CRIM1 (cysteine rich transmembrane BMP regulator 1)
- PRKCA (protein kinase C alpha)
- ANKRD17 (ankyrin repeat domain 17)
- VMP1 (vacuole membrane protein 1)
- ZCCHC7 (zinc finger CCHC-type containing 7)
- RIMS2 (regulating synaptic membrane exocytosis 2)
- FNDC3B (fibronectin type III domain containing 3B)
- SLC38A2 (solute carrier family 38 member 2)
- ANKRD11 (ankyrin repeat domain 11)
- ZNF609 (zinc finger protein 609)
- DTNA (dystrobrevin alpha)
- RBFOX2 (RNA binding fox-1 homolog 2)
- DCBLD2 (discoidin, CUB and LCCL domain containing 2)
- P4HA1 (prolyl 4-hydroxylase subunit alpha 1)
- DIAPH2 (diaphanous related formin 2)
- MBD5 (methyl-CpG binding domain protein 5)
- GAPDH (glyceraldehyde-3-phosphate dehydrogenase)
- RAD51B (RAD51 paralog B)
- ITSN2 (intersectin 2)
- NCOR1 (nuclear receptor corepressor 1)
- BTAF1 (B-TFIID TATA-box binding protein associated factor 1)
- PCM1 (pericentriolar material 1)
- OSBPL3 (oxysterol binding protein like 3)
- LIMCH1 (LIM and calponin homology domains 1)
- FBXW7 (F-box and WD repeat domain containing 7)
- PIK3C2A (phosphatidylinositol-4-phosphate 3-kinase catalytic subunit type 2 alpha)
- GPRC5A (G protein-coupled receptor class C group 5 member A)
- PRRC2C (proline rich coiled-coil 2C)
- VIM (vimentin)
- NF1 (neurofibromin 1)
- TAS2R14 (taste 2 receptor member 14)
- ATP11A (ATPase phospholipid transporting 11A)
- STAT1 (signal transducer and activator of transcription 1)
- TBC1D5 (TBC1 domain family member 5)
- MORF4L2 (mortality factor 4 like 2)
- CFDP1 (chromatin remodeling protein CFDP1)
- N4BP2L2 (NEDD4 binding protein 2 like 2)
- NALF1 (NALCN channel auxiliary factor 1)
- MED13L (mediator complex subunit 13L)
- POTEF (POTE ankyrin domain family member F)
- TCF12 (transcription factor 12)
- BBX (BBX high mobility group box domain containing)
- EEF2 (eukaryotic translation elongation factor 2)
- NCOA3 (nuclear receptor coactivator 3)
- TEAD1 (TEA domain transcription factor 1)
- PRRC2B (proline rich coiled-coil 2B)
- ADNP (activity dependent neuroprotector homeobox)
- RBM39 (RNA binding motif protein 39)
- RORA (RAR related orphan receptor A)
- AHNAK (AHNAK nucleoprotein)
- BRIP1 (BRCA1 interacting DNA helicase 1)
- SAMD4A (sterile alpha motif domain containing 4A)
- FAT1 (FAT atypical cadherin 1)
- SMYD3 (SET and MYND domain containing 3)
- SBF2 (SET binding factor 2)
- RAB6A (RAB6A, member RAS oncogene family)
- TXNRD1 (thioredoxin reductase 1)
- HUWE1 (HECT, UBA and WWE domain containing E3 ubiquitin protein ligase 1)
- RHOA (ras homolog family member A)
- AKAP12 (A-kinase anchoring protein 12)
- PSD3 (pleckstrin and Sec7 domain containing 3)
- ZMYND8 (zinc finger MYND-type containing 8)
- LOC112694756 (uncharaterized LOC112694756)
- KANSL1 (KAT8 regulatory NSL complex subunit 1)
- MAP4 (microtubule associated protein 4)
- ITGB1 (integrin subunit beta 1)
- MYOF (myoferlin)
- GNB1 (G protein subunit beta 1)
- ATP13A3 (ATPase 13A3)
- PHLDA1 (pleckstrin homology like domain family A member 1)
- PTK2 (protein tyrosine kinase 2)
- FMNL2 (formin like 2)
- FTH1 (ferritin heavy chain 1)
- SDK1 (sidekick cell adhesion molecule 1)
- MARCHF6 (membrane associated ring-CH-type finger 6)
- RERE (arginine-glutamic acid dipeptide repeats)
- YEATS2 (YEATS domain containing 2)
- MED13 (mediator complex subunit 13)
- SETX (senataxin)
- CD2AP (CD2 associated protein)
- CSNK1A1 (casein kinase 1 alpha 1)

Set: Tazarotene_NCI-H596
Tazarotene perturbation in NCI-H596 cell line (Tahoe Therapeutics)
